Set: progesterone-3287
Species: Homo sapiens
Database: Harmonizome dataset CMAP Signatures of Differentially Expressed Genes for Small Molecules
Set type: small molecule perturbation
Association: gene-small molecule associations by differential expression of gene following small molecule perturbation
Measurement: gene expression by microarray

Increased expression (100):
- ADAM22 (ADAM metallopeptidase domain 22)
- ADAMTS12 (ADAM metallopeptidase with thrombospondin type 1 motif 12)
- ADH7 (alcohol dehydrogenase 7 (class IV), mu or sigma polypeptide)
- AHNAK2 (AHNAK nucleoprotein 2)
- ALDH1L1 (aldehyde dehydrogenase 1 family member L1)
- ALDOB (aldolase, fructose-bisphosphate B)
- APOE (apolipoprotein E)
- ARNT (aryl hydrocarbon receptor nuclear translocator)
- B3GAT3 (beta-1,3-glucuronyltransferase 3)
- BDKRB2 (bradykinin receptor B2)
- BMP1 (bone morphogenetic protein 1)
- CARTPT (CART prepropeptide)
- CAV2 (caveolin 2)
- CCDC69 (coiled-coil domain containing 69)
- CCL21 (C-C motif chemokine ligand 21)
- CD58 (CD58 molecule)
- CDC42EP3 (CDC42 effector protein 3)
- CPA2 (carboxypeptidase A2)
- CPB1 (carboxypeptidase B1)
- CRYBG2 (crystallin beta-gamma domain containing 2)
- CSF1R (colony stimulating factor 1 receptor)
- CTIF (cap binding complex dependent translation initiation factor)
- DNAI2 (dynein axonemal intermediate chain 2)
- DSC2 (desmocollin 2)
- ENTPD1 (ectonucleoside triphosphate diphosphohydrolase 1)
- EXTL3 (exostosin like glycosyltransferase 3)
- FGA (fibrinogen alpha chain)
- FGF18 (fibroblast growth factor 18)
- FGFR2 (fibroblast growth factor receptor 2)
- FOLH1 (folate hydrolase 1)
- FOXN3 (forkhead box N3)
- FSCN1 (fascin actin-bundling protein 1)
- GFI1 (growth factor independent 1 transcriptional repressor)
- GLP1R (glucagon like peptide 1 receptor)
- H3C6 (H3 clustered histone 6)
- HEY2 (hes related family bHLH transcription factor with YRPW motif 2)
- HOXC4 (homeobox C4)
- HYAL1 (hyaluronidase 1)
- IGL (immunoglobulin lambda locus)
- ITIH3 (inter-alpha-trypsin inhibitor heavy chain 3)
- KIF13A (kinesin family member 13A)
- KRT17 (keratin 17)
- LAMC2 (laminin subunit gamma 2)
- LRRFIP1 (LRR binding FLII interacting protein 1)
- MAGEA5P (MAGE family member A5, pseudogene)
- MAGEA6 (MAGE family member A6)
- MINDY2 (MINDY lysine 48 deubiquitinase 2)
- MINK1 (misshapen like kinase 1)
- MLXIP (MLX interacting protein)
- MOB3B (MOB kinase activator 3B)
- MX1 (MX dynamin like GTPase 1)
- N4BP3 (NEDD4 binding protein 3)
- NCOR2 (nuclear receptor corepressor 2)
- NEK9 (NIMA related kinase 9)
- NFKB2 (nuclear factor kappa B subunit 2)
- NPTX2 (neuronal pentraxin 2)
- NR4A1 (nuclear receptor subfamily 4 group A member 1)
- PADI1 (peptidyl arginine deiminase 1)
- PAPSS2 (3'-phosphoadenosine 5'-phosphosulfate synthase 2)
- PARG (poly(ADP-ribose) glycohydrolase)
- PCNX2 (pecanex 2)
- PER1 (period circadian regulator 1)
- PLCL2 (phospholipase C like 2)
- PRKCE (protein kinase C epsilon)
- PSG1 (pregnancy specific beta-1-glycoprotein 1)
- PTGDR2 (prostaglandin D2 receptor 2)
- RABEP2 (rabaptin, RAB GTPase binding effector protein 2)
- RAD54L2 (RAD54 like 2)
- RBM5 (RNA binding motif protein 5)
- RGS14 (regulator of G protein signaling 14)
- RMND5A (required for meiotic nuclear division 5 homolog A)
- RND2 (Rho family GTPase 2)
- RPS4Y1 (ribosomal protein S4 Y-linked 1)
- SDHB (succinate dehydrogenase complex iron sulfur subunit B)
- SH2D3A (SH2 domain containing 3A)
- SIPA1 (signal-induced proliferation-associated 1)
- SIPA1L3 (signal induced proliferation associated 1 like 3)
- SLC1A4 (solute carrier family 1 member 4)
- SLC1A7 (solute carrier family 1 member 7)
- SLC49A3 (solute carrier family 49 member 3)
- SLC7A11 (solute carrier family 7 member 11)
- SOS2 (SOS Ras/Rho guanine nucleotide exchange factor 2)
- SPRR1B (small proline rich protein 1B)
- STON1 (stonin 1)
- SULT1B1 (sulfotransferase family 1B member 1)
- SVEP1 (sushi, von Willebrand factor type A, EGF and pentraxin domain containing 1)
- SZT2 (SZT2 subunit of KICSTOR complex)
- TBX5 (T-box transcription factor 5)
- TCF20 (transcription factor 20)
- TGM2 (transglutaminase 2)
- TNFAIP3 (TNF alpha induced protein 3)
- TRAK1 (trafficking kinesin protein 1)
- TRIM2 (tripartite motif containing 2)
- TTC9 (tetratricopeptide repeat domain 9)
- VPS13D (vacuolar protein sorting 13 homolog D)
- WAS (WASP actin nucleation promoting factor)
- WDTC1 (WD and tetratricopeptide repeats 1)
- XDH (xanthine dehydrogenase)
- ZBTB22 (zinc finger and BTB domain containing 22)
- ZMAT4 (zinc finger matrin-type 4)

Decreased expression (99):
AARSD1, AFAP1, ARHGDIG, ARID3B, C8orf44, CBX8, CCDC25, CCDC47, CCDC85C, CLGN, CORT, CPSF4, CYP1A1, DDX54, DDX6, DOC2A, DRC8, EGFL7, EIF5A, ERN2, FA2H, FAIM, FBXL7, FLCN, FRK,
GAMT, GCNT1, GDAP1, GINS4, GNG7, GNL3LP1, GPR143, H2AC13, H2BC4, HNRNPA3P1, HSD17B1, IRAK4, ITGA3, KITLG, LIN7A, LINC00339, LSM14B, LTC4S, LY6D, LYPD1, MAGOHB, MAP3K20, MBNL3, MED18, MGC12488,
MMP2, MPP3, MRPL44, MVP, MYL12A, NFKBIL1, NIPAL2, NPFFR1, NPY5R, ODAD2, OGFRL1, OSGIN1, OTUB2, PACS1, PARD6B, PDGFA, PDIA3, PGBD5, PIBF1, PIM2, PMCHL1, PROS1, QPCTL, RAB3A, RNASEL,
RNF39, RPS14P3, SAYSD1, SCAI, SCN1B, SECTM1, SIX1, SLC25A21, SP1, STT3A, SUV39H2, TBC1D19, TMEM184C, TMEM209, TRAPPC14, UBQLN4, WLS, ZDHHC11, ZNF532, ZNF552, ZNF652, ZNF701, ZNF721, ZNF747
